Gene set: GSE157777_1_v_3_foxa3_mouse
Species: Mus musculus (genes given as human orthologs)
Database: Harmonizome dataset RummaGEO Gene Perturbation Signatures
Description: wt male strain background c57bl/6 /variation sex liver vs ko female strain background c57bl/6 /variation foxa3 cre yap1 sex liver (RummaGEO, )
Study: GSE157777
Link: https://rummageo.com/term-search?q=GSE157777
Set type: gene perturbation
Association: gene-gene perturbation associations by differential expression of genes across RNA-seq samples from NCBI GEO
Measurement: gene expression by RNA-seq

Increased expression (1213):
PRC1, GAL3ST1, LIF, TMPRSS4, CYRIA, APBB1IP, HMOX1, FRZB, CYRIB, PPP1R12C, MAGED2, TLCD5, CUEDC2, JADE2, TAP2, PPL, FAM241B, CX3CL1, EMP2, LTBP3, ARHGAP17, PYGM, EMP3, CYSTM1, THSD1,
STX2, ANKS6, KIFC3, LGALS1, FLNA, MYBL1, DOCK11, HEBP2, CD22, COL1A1, NENF, NFAM1, C1QB, GCA, ASAH1, CFP, ITGAM, NAV1, CTTNBP2NL, DGKE, SSTR3, ZFP90, CCDC80, FKBP1A, DBNL,
SEMA6D, CAMK1, ACTR3B, LAMP5, SEPTIN8, FMO3, IGSF6, OSTF1, ACTC1, GPX4, DLG5, CDC42, MIGA1, ISLR, EIF5A2, EID2, MICU1, P3H2, NCAPG2, SDC1, BASP1, DUOX1, C11orf86, JPT1, GAS7,
SOAT1, AP1S2, SLC44A2, TPM4, CERK, THEMIS, CSRP1, NSMAF, ELFN1, SLC13A5, IL18BP, PIGP, NEURL1, HSPA2, GLTP, ZNF704, UCP2, RCAN3, SCN3A, CD44, B4GALNT1, CCDC68, PKM, CDON, HDAC7,
ZNF710, CLCF1, NCK2, HS1BP3, LAPTM5, TRIM47, RAB44, ANGPTL2, CFAP210, PTGR1, LMNA, PHLDB1, NFKB2, SCCPDH, VSTM4, SLC6A19, EHD4, FCER1G, PTPRS, CYB561, CHMP2B, AIG1, PPARG, DNAAF4, EPS8L3,
THEM6, YPEL4, DCAF4, IQGAP1, TFEC, HLA-DQA1, LEPR, ITGA8, FBLN2, HIP1, PRUNE1, CLU, SLC41A3, B3GALNT1, SESTD1, AQP7, FTH1, GBX2, POSTN, CC2D2A, TCEAL8, PHLDA3, DNAH1, CRLF2, SRXN1,
TEDC1, THBS2, SYTL2, MARCO, CDR2L, DYNC2LI1, RND2, MIB2, PACS2, TSPAN15, SH3PXD2B, SAV1, PAWR, CSF1R, COL4A1, EVPL, IRF8, PARVG, FAM124A, P2RY13, DAPK2, FHL2, TLR7, BAIAP2L2, FBLN5,
KBTBD13, CORIN, CKAP2, CDC42SE1, GREB1L, SPIRE2, CERS5, IL2RG, RUNX1, PRDM14, HEXB, SLC48A1, SLFNL1, ARPC1B, C1QC, CLMP, LPXN, RIN2, SMIM41, SULT1A1, PAK6, SLC5A6, COL4A5, NQO1, AFAP1,
LPCAT2, C3AR1, PLA2G15, EHD2, SNX5, DIP2A, TINAG, MAN1C1, OSBPL3, PDGFA, SMC2, TEP1, PIP5K1C, SVEP1, ELOVL7, NLRP3, MEIS1, IER3, CTSA, NME5, EVC, MAPK3, PSAP, KRT18, SCUBE1,
ANXA4, SHISA5, NLGN2, AEBP1, SDC3, TM4SF4, GATD1, PPP1R1A, COL6A5, FSCN1, IFNGR2, ARHGEF6, PRCP, MVB12B, SLA, LAMA5, FAM161A, FRY, GPX2, SCN1B, COL6A2, VDR, AHNAK, DACT3, CD200R1,
UAP1L1, CLDN3, SPON2, GRN, APOBEC3H, SELPLG, HCAR1, ATP8B2, BCL2, F11R, LARP6, CYTH3, TMEM200B, IGF2BP3, ATP13A2, GGCT, CD9, EPB41L1, ARRB1, SPATS2L, HCN2, PRKCD, DLGAP4, ADAMTSL1, WNT4,
SMTN, ASRGL1, PSD4, PLAT, ITM2C, ELAPOR1, NPC2, PLEK, ANXA2, ELMO2, TUBA1B, EZH1, ARHGAP15, SLC16A7, REM2, IQCE, BMP6, ATP8A1, COMTD1, WDR1, CPXM2, SEPTIN6, SPARCL1, CD151, CDHR2,
LCP2, UBXN2B, GRAMD4, MC1R, BARX2, VCAM1, ALPK1, SYT14, COL6A3, SMPD3, MMP2, ARHGAP22, CYGB, KIF20A, PTPRC, TBC1D17, LACC1, UBE2V2, GJA10, RHOG, SLC35F5, NT5E, CHD9, TBC1D21, SMOX,
TSC22D4, CHMP4C, CXCL16, RGMB, STING1, EHBP1L1, PLPP2, GUCY2C, FKBP10, CCN5, ID3, TTC3, PLD4, NPNT, HCLS1, PRAG1, MISP3, CD74, ANO8, SORBS3, BUB1, PTK7, CLEC4F, ARSI, PTPN18,
GRHL3, DENND11, NAGLU, PLD2, FNDC5, HPGDS, BIN3, CSF2RB, DUOXA2, ARHGEF2, ACKR3, ARHGAP9, RNF225, FGD1, WT1, KRT20, SPARC, RGS19, ADAM15, CAPSL, BAK1, BCL9, SLC15A3, MOGAT2, ZNF202,
LCN2, CRTAP, UBD, ARHGAP44, DUOX2, HTATIP2, KRT8, CAVIN1, MMP12, ARHGDIA, CD84, MDK, TMPRSS2, TMEM45B, BAHD1, RO60, PTGS1, OSMR, PRKAR2B, INPPL1, CARD14, PDGFRA, ADAMTSL2, SAMD4A, PBX1,
RPUSD1, ARHGAP27, CTSL, ROBO2, RAB31, LIMK1, ANXA5, TSPAN9, DACT2, LMO2, IL17RB, SH3BP4, TTYH3, S100A11, TNIP1, SPSB1, P2RX7, CTSD, NOL3, GLS, CTPS2, MVP, C19orf38, IL36R, SGO2,
THEMIS2, CUX2, METTL27, GPR176, TMC3, THBS4, TPCN2, PARPBP, DOK2, PLD3, PLXDC2, STXBP1, GUSB, FSTL1, RAD54B, ORC1, CBL, MMP14, LAMC1, TIMP2, VANGL1, SYNPO, TWF2, CD63, B4GALT6,
TRPM2, NT5C2, GUCY1A1, MARK2, NFASC, IRF7, WDFY4, CCHCR1, RARG, SRD5A3, OTULINL, TCIRG1, EXOC3L4, EDA, PRELP, CACNA1B, LEPROT, FGF14, CEP192, GALNS, IL10RB, TMEM132A, IGF2BP1, GOLM1, PLEKHA2,
RELB, CPE, GPR55, GPR65, OSBPL7, PITPNA, MKI67, CD68, MYO1F, INCENP, SLC52A3, SELENON, CLDN23, CMTM7, TAFA2, TNFRSF12A, CAPN6, SYBU, SLPI, TMEM71, ALOX5AP, SH3BGRL3, TREH, LUM, MICALL2,
HHIPL2, SACK1D, VSIG4, INSL6, AXL, ANXA1, IGSF10, AJAP1, FLOT1, PLEKHO1, TPD52, FRK, CAV3, DNAI2, TREML2, PLA2G7, TUBA8, TMEM43, POU6F1, BCL11B, MCM6, SAMD9L, WWP2, INPP5D, ABR,
ARHGAP11A, PYCR1, LYSMD2, RDH5, CD93, TRPM6, TMEM106A, LGI2, TLR1, PTPN6, GIT1, LLGL1, SNAPC4, ABCC5, PYGB, MAP3K14, TMEM51, PPP1R18, LPL, COL15A1, CORO7, ARL6IP5, NFKBIE, NPC1L1, PXYLP1,
LY6E, GPAT3, TLR9, SLC17A4, GMIP, SNX12, CD300A, REEP4, VAMP5, TRPS1, LIMD2, HIVEP3, C1QA, LRSAM1, ACE, TNFRSF11A, MGST3, MYO9A, UGDH, SPDEF, NCKAP1L, FCGR1A, PRR15L, SLC26A1, EFEMP1,
RIMS4, CCDC88A, HR, AP1G2, PIK3CG, GPR12, ALDH1A3, MELK, FMNL1, PFN1, PLEKHG2, MMP23B, SLC8A1, TCAF1, INPP5J, SPTLC2, MYOF, NUDT18, HDAC9, PAMR1, AP1S3, TXNDC12, DNAH5, MPP1, ATP6V1E1,
RASL10B, CSNK1E, IFI27L2, CA13, ACOT9, PKP3, POLD4, VAV1, PLOD2, DDR1, GSS, TPD52L2, CHRNB4, ORAI2, TBC1D19, TNRC18, PIEZO1, VOPP1, GALNT6, CYB561D2, HESX1, CD14, CRLS1, TMBIM1, CCDC122,
CORO2A, GAB2, RAMP3, PACS1, SNX6, CD53, TNXB, SASH3, RGS10, SHKBP1, WWTR1, MYOZ3, RNASE6, KIF20B, SPNS3, FMO2, BANK1, EIF6, ADGRG1, PEA15, CTNNAL1, RFTN1, BARD1, PLEKHO2, STOM,
TIMM50, BIRC2, PPP1R27, CXCL14, LRRCC1, PACSIN3, EMP1, RRAS, CLBA1, AMZ1, RAD51B, RTN4, ANKRD13B, SLC2A6, SIRPA, MOB3A, EPS8, PSMD8, CMKLR1, SLC6A8, DYNLT3, CFAP44, ANO10, ARHGEF40, NPAS3,
SCN2A, BRSK1, GSKIP, CTSS, NTRK2, NRG1, CYBA, FAM50A, ITGAV, PLCG2, B4GALT5, PCK2, DBNDD2, HTR1B, ZNF205, SPINT2, LZTS2, PLET1, GALNT10, IFNGR1, LY9, NPDC1, WTIP, HAND2, NEDD9,
KIRREL1, ADAMTS2, LY75, PRKX, HTRA1, CBLC, PDP1, EPDR1, RPAP3, DOCK7, CAPG, ARHGAP25, DYNC2I1, BRMS1, ADCY2, CYBB, CCDC88B, HAO2, PFKFB4, WNT5A, CD36, GYG1, TMEM139, ARVCF, LRRC20,
SCAMP5, ENC1, ANO6, SLC43A2, CLDN7, BMPER, GRHL1, KCTD11, RAB11FIP5, GRIP1, MYO1G, CLTA, STK10, CHMP4B, PLIN3, NUMBL, MDH1B, CDH3, CIDEA, DKK3, ALCAM, ANK2, ELF4, GRAMD1B, NGF,
IFT57, MS4A7, ADD3, IGSF8, ELF3, SPEG, ELMO1, FLRT2, MICU2, RELT, TNC, RBM43, CLEC5A, YWHAH, TBC1D10C, TMSB10, MFGE8, RPS6KA4, USP20, ADAMTS5, SHC4, GRK3, CBR1, SERPINA7, GAB3,
ISYNA1, SLC16A9, CAMK2D, COTL1, LRP8, MAB21L3, ZBTB42, HYCC1, COL16A1, ZNF608, TBX20, USP43, CCDC69, PRKD2, SHC2, TBC1D9, ARHGAP19, TMEFF1, NIN, AIDA, GPNMB, CD2AP, PDE4D, KCNAB2, NIBAN2,
C5AR1, SLC7A4, EVL, ICAM1, MYO5A, APH1B, RTL5, COL8A1, ADGRE1, ENTPD2, CIB3, EVI2A, TGFB1, CASQ2, PAK1, SSC5D, NIPAL1, CYP1B1, TMEM176B, EMILIN1, ARHGAP18, DGKZ, GIPC2, DTX1, RASA4,
COQ8B, RAB7B, RHOC, GLIS1, ZC2HC1A, PPFIA4, CAND2, A1BG, WAS, TNFRSF1A, EDAR, TGM2, GAS6, TNFRSF13B, SEMA4D, CTSO, AEBP2, P2RY6, SNX31, ASB11, SPRYD3, TIMP1, GMCL1, ITIH5, BLOC1S5,
OLFML3, CLIP2, NAGK, RCN3, SNX8, FLVCR2, SLC18A1, CCDC3, PLS1, ENTPD1, SLAMF9, MS4A14, NCKAP1, ADAM11, HAVCR2, LARGE1, SSH3, PLTP, SEMA4A, PDGFRB, RHBDF1, TGFBR2, COL1A2, LY6K, FAM131C,
SRC, GPRC5B, SLC1A4, MLKL, STEAP2, CD180, SRGAP2, PCOLCE, CENPT, CD52, CPXM1, ADD1, ARHGAP30, NID1, UNC93B1, EID1, MGAT4B, DPEP1, TMSB4X, RASAL1, ARL2BP, SLC5A1, ICOSLG, PLEKHM3, SLC11A1,
RRAGD, TNFAIP8, NUTF2, COL6A1, SH3BP1, C1orf162, DPYSL2, PLEKHA1, FNDC10, TEKT5, WFDC3, COL5A2, LIG1, ZDHHC8, RENBP, CD86, MLLT3, TEAD1, TMEM156, BMP8B, SEC14L3, TRIM62, SSTR2, BTBD8, AHNAK2,
PDZRN3, FAM3D, LRRC66, NEU3, ZMYM3, C1orf226, FGD3, POU2AF3, P3H3, ASXL1, CNGB3, IGDCC4, H3C1, HK2, PTGFRN, CLEC12A, KNTC1, APAF1, UBE2C, CLEC1A, CH25H, CUL7, GLDN, SYT12, SDCBP2,
CD5L, GPX3, CNTNAP4, PARP11, FBXO10, FERMT3, CLINT1, MAP4K4, CNBD2, CLEC4E, ITGAX, TTC39A, CTSB, BIN2, FOXL1, ARHGAP4, SLC7A8, RFX5, MRC2, DIPK1B, CAP2, LBH, CRIP2, PGD, MTMR11,
TMEM237, ITGA6, PPT1, P2RY14, FERMT1, CDC25A, HAUS8, ITGAL, LYNX1, LOX, DPP7, MAP3K1, TAGLN2, FBN1, LY6D, CTHRC1, TDRD12, RCSD1, PHC2, PFKP, EFCAB3, SFXN3, POPDC2, CKB, DCN,
ABLIM1, PBXIP1, GNAI2, NINL, PRELID2, ACTR8, PRRX1, ATP6V0D2, VPS37C, PPP3CC, TGFB2, LSR, HPCA, ALDH3B1, PDLIM7, DAB2, OXCT1, PANX1, SERINC2, CSTB, NIPA1, SUSD3, NUF2, PMP22, SNX17,
RGS2, NTN1, PIK3CD, CYSLTR1, CACNA2D4, PADI4, WNT7A, DNMT1, CFL1, GLA, CAST, RALGDS, AKR1B1, NCF1, RPH3AL, PPP1R9B, EPN2, PLAC8, CALHM2, PLEKHM2, TUBA1A, BGN, SPP1, RAC2, KIF21B,
FOXS1, CTC1, SMPDL3A, MCEMP1, MRGPRF, ITGB2, LGALS3, AIF1, LOXL1, CTTN, CCND1, PKN1, ITPRIPL2, SLC16A5, PLXNA3, FCHSD1, SMC4, CX3CR1, GPR137B, MSANTD3, SDK1, MKRN2OS, CDC25B, RBP1, NCCRP1,
CHAF1A, BICC1, APOA4, EFCAB9, GGT6, TOX2, HACD4, RARRES2, ZNF618, JCAD, BTC, LRTM2, LY86, ANKRD55, MYO1C, NCF4, CENPM, TBPL1, SPI1, STEAP3, MUC13, COL5A1, RHPN1, TMEM86A, LRATD2,
DMPK, HNRNPA0, ABCG1, FBLIM1, MYO9B, DMWD, TRPV2, ADGRE5, IRAK3, DAB2IP, ZSCAN2, SPECC1, DCP1B, DUOXA1, AP3M2, SNTA1, ACOT6, ADSS1, CSF1, INAVA, CDKN2C, FMNL3, C3orf52, DNTTIP1, UNC5B,
RXRG, KCNJ10, ALDH18A1, RUNDC3B, IFI30, IL1RN, PROM1, GPSM3, LRRC75A, LGMN, OSM, LRRC39, VIM, TPM1, FAM163B, SDCBP, NIBAN1, CC2D1A, CHST8, ADAMTS15, PRMT2, CCDC120, PLEKHH1, MYO7B, ACVRL1,
PGS1, TMEM169, TSPAN17, GGT7, BTBD16, SCN5A, ZNF385A, IDH2, SHISA3, MYL2, COL3A1, ADAM32, LRMDA, SMOC2, PKIA, BATF, RFC2, TGFBI, TMC6, TSEN54, HEG1, CLIP3, ITPR3, HEXA, DLG4,
CLEC7A, PGM1, F2RL1, TRAF7, CAPNS1, PARP12, PDLIM2, NRXN2, SLAMF6, NCF2, IER5, MAPK7, CHMP6, RHOD, CORO1B, SLC51B, ITGA3, SGCE, TMEM119, GPR152, PLA1A, IFNLR1, EGR3, NCAM1, TES,
TMC5, VILL, EIF4E3, GLIS3, TMEM98, MILR1, TMEM164, ASXL3, BCL10, KCNH2, TPX2, ADAP1, PIP4K2A

Decreased expression (529):
AADAC, AADAT, ABAT, ABCA1, ABCB10, ABCD3, ABCG2, ABHD18, ABHD3, ABHD6, ACAA2, ACAD11, ACADSB, ACADVL, ACAT1, ACOX1, ACP3, ACSL1, ACSM1, ACSM3, ACVR2A, ADGRF1, ADH4, ADH5, ADH7,
ADI1, ADTRP, AFM, AFMID, AGO3, AHCY, AK3, ALAS2, ALDH5A1, ALDH7A1, ALDH9A1, ALG11, ANGPT1, ANGPTL4, ANKH, APOF, APOM, AQP4, ARHGAP26, ARHGAP42, ARL1, ARL5B, ARMC1, ATAD1, ATG3,
ATG9A, ATP11C, ATRN, ATXN7, AZIN1, BACE1, BACH2, BAG4, BBOX1, BCAR3, BET1, BFAR, BMP10, BORCS5, BRIP1, BRWD3, C16orf96, C17orf75, C1RL, C2orf69, C5orf24, C8B, C8G, CA3, CADM4,
CALN1, CAPN8, CARMIL1, CCKAR, CD1D, CDADC1, CDC37L1, CECR2, CELA1, CES3, CES4A, CFLAR, CHCHD3, CHD3, CHIC1, CHP1, CHPT1, CHRNA2, CHRNB2, CHUK, CIPC, CLCN2, CLDN8, CLIC6, CLPP,
CMBL, CMTM6, CMTR1, CNIH1, COLGALT2, COMT, COQ5, CPED1, CPOX, CPPED1, CPT2, CREB3L3, CRYBB3, CSRP3, CUL4A, CYP19A1, CYP2E1, CYP2F1, CYP2R1, CYP2U1, CYP4V2, CYP7B1, CYP8B1, DBT, DCT,
DCUN1D4, DCXR, DDI2, DECR1, DEPTOR, DERL2, DGAT2, DHX33, DLD, DNAJA1, DNAJC22, DNASE2B, DOCK4, DPM1, DPY19L3, EBP, ECHDC1, ECI1, ECI2, EEF1E1, EEF2K, EFNA5, EGFR, EIF5, ENTREP1,
EPB41L4B, EPHX2, ESRRG, ETFA, ETFB, ETFDH, ETFRF1, EXTL1, F13B, FAABTP, FABP2, FAM107B, FAM47E, FAM91A1, FARSB, FASTKD1, FBXO8, FECH, FER1L5, FERMT2, FGF1, FITM1, FLAD1, FOXK2, FOXL3,
FOXRED1, FTCD, GABPA, GABRR2, GCDH, GGACT, GHRL, GJB1, GLO1, GNA14, GNPNAT1, GOPC, GOSR1, GPAM, GPC1, GPHN, GPR155, GPR180, GRAMD2B, GRHPR, GSTZ1, GTF3C3, GTPBP4, HAAO, HADHB,
HAGH, HAL, HAO1, HBP1, HBS1L, HCRTR2, HEATR9, HECTD1, HES6, HHIP, HIBADH, HIBCH, HIPK1, HMGCS2, HMGN5, HNRNPA3, HNRNPLL, HOOK1, HOPX, HSD11B1, HSD17B10, HSD17B11, HSD17B2, HSD17B4, HSPB6,
HTRA4, HYAL1, HYCC2, IDO2, IGF1, IGFALS, IGFBP3, IGLON5, IL17F, IL1RAP, INHBA, INHBC, INTS8, IPO8, IPPK, IREB2, IRX1, ISCA1, ITCH, IVD, IYD, KAT8, KCNK10, KIAA1958, KLF15,
KLHL2, KMO, KYAT1, L2HGDH, LACTB2, LAMA3, LAMC3, LARP4, LDAH, LEAP2, LGALS8, LIFR, LIN7A, LRPPRC, MACROD1, MAFB, MAP3K7, MARCHF6, MASP2, MAVS, MCCC1, MCCC2, MCM10, MDH1, MEIG1,
MGAM, MGST1, MIEF2, MIMS1, MINDY3, MIP, MLXIPL, MMAA, MMD, MMUT, MOB1B, MOCS1, MPHOSPH10, MPST, MPV17L, MPZL2, MRPL1, MRPL39, MRPS5, MRTO4, MSRA, MTARC2, MTCH2, MTFR1, MTO1,
MTSS1, MYH4, MYO6, N4BP2, NAA60, NAA80, NAALADL2, NADK2, NARS2, NDFIP1, NDUFAF1, NDUFAF4, NDUFS1, NDUFS2, NDUFV1, NEB, NIPSNAP1, NOLC1, NOX4, NPR2, NRN1, NUDT7, NUMB, NUP155, NXT2,
OAF, ODC1, OLA1, OPA1, OR51A7, OR9A2, OSBPL8, OTC, P2RY4, PAFAH2, PAH, PANK1, PAOX, PAPOLA, PCCA, PCCB, PDCD4, PDHX, PDILT, PDK1, PDP2, PDZK1, PECR, PELI2, PEX11A,
PGAP1, PGCKA1, PHF1, PHYH, PI4K2B, PIKFYVE, PIPOX, PLEKHB1, PLPBP, PM20D1, PNPLA7, POLB, PON1, PPID, PPM1K, PPP1R10, PPP1R15B, PPP1R1B, PPP4R3B, PRDX4, PRKAA2, PRODH2, PROK1, PRR16, PRSS53,
PSMA4, PTCD3, PTGR3, PTPRD, QDPR, R3HDML, RAB18, RAP2A, RARRES1, RBBP4, RBM18, RBM4, RBP4, RCBTB1, RCL1, RD3, RETSAT, RFX4, RFX7, RGN, RGR, RMDN3, RPE, RPS6KB1, RPUSD3,
RTN4IP1, RTP3, RWDD4, SAR1B, SCFD2, SCGB1C1, SCNN1A, SCP2, SCRN3, SCYL3, SDC2, SDHA, SDHB, SDR9C7, SEC22C, SEL1L3, SENP5, SEPHS2, SEPSECS, SERPINA12, SERPINA9, SFTA2, SHMT1, SLC10A1, SLC10A5,
SLC13A2, SLC15A5, SLC17A2, SLC17A3, SLC17A5, SLC19A2, SLC1A2, SLC22A7, SLC25A13, SLC25A16, SLC25A17, SLC25A20, SLC25A45, SLC27A2, SLC27A5, SLC31A1, SLC33A1, SLC35A3, SLC39A7, SLC46A3, SLC49A4, SLCO1B3, SLCO2A1, SMG8, SNAP47,
SNTG2, SOD2, SORD, SPINK5, SPOUT1, SRM, SRPRA, STAG2, STARD4, STEEP1, STYK1, SUCLA2, SUCNR1, SULT1B1, SUSD4, SYDE2, SYTL1, TACO1, TAF2, TAS1R2, TBCCD1, TCAIM, TDG, TDO2, TEDC2,
TFB2M, THEM4, THSD7B, THTPA, TIAM2, TIGAR, TLE5, TMCO1, TMEM254, TMEM59, TMEM79, TMX4, TOM1L1, TOP2B, TPST1, TRABD, TRHDE, TSC22D1, TSKS, TSPAN12, TSPAN33, TTC39C, TTC7B, TTR, TXLNG,
TXNDC15, UBE2Q2, UBE3A, UBLCP1, UBP1, UBR2, UGP2, UGT3A1, ULK2, UQCRC2, URAD, USF3, UTP3, VIPR1, VPS37A, VSIG2, VWA8, WWC1, XIAP, XKR9, XPNPEP3, XPOT, YAP1, YARS2, ZBTB41,
ZCCHC24, ZFAND4, ZNF148, ZNF445
